Organism: Homo sapiens
Source: Harmonizome dataset LINCS L1000 CMAP Signatures of Differentially Expressed Genes for Small Molecules
Set type: small molecule perturbation
Association: gene-small molecule associations by differential expression of gene following small molecule perturbation
Measurement: gene expression by L1000 assay

Increased expression (51):
LEFTY1 CAST TRAF5 SOX4 TRIM2 ITM2C MAGEA6 CLCA1 TUBA1A 1060P11.3 ITFG1 ADH1C BPHL FGFR2 SPON2 CXCL14 MID1 CASP7 DNAJC12 CEACAM5 GMPR PAPSS2 CKB EZR C1orf115
SELENBP1 RUBCNL ALDH7A1 DEFB1 DDAH2 IGFBP2 FCGBP PRAME PDCD4 RAB40B FGFR3 OLFM4 BLNK TMC5 QPRT MMP12 MUC4 SPINK4 CEACAM7 TUBB2A CFB GPR143 MAGEA3 TST TMPRSS4
MME

Decreased expression (58):
ADH1B, AGPAT5, AKR1B1, AKR1C1, AKR1C2, AKR1C3, ALDOA, ANXA1, AREG, CAV1, CSGALNACT1, CSTA, CYP1B1, DKK1, EGR1, EGR2, ENO1, EREG, FABP5, FABP7, FLNA, FOSL1, GATA3, GPX3, HBEGF,
HK2, IFRD2, IGFBP6, KIT, KRT7, LTF, MAP1B, MGP, MYBPC1, NQO1, ODC1, PCNA, PDLIM3, PFKP, PGAM1, POSTN, PRKCH, PRMT1, PRNP, PTGIS, RASA1, RGS2, RPS11, SCGB2A2, SHC1,
SIK1, SNRPB, SRM, SVIL, SYNM, TAGLN, TCN1, TGFA

Gene list: BRD-K79259477_KIN001-265_HT29_24_h_3.33_um
